Gene set: myelodysplastic syndrome DOID-0050908 human GSE19429 sample 747
Species: Homo sapiens
Database: Enrichr library Disease Perturbations from GEO
Study: GSE19429
Set type: genes differentially expressed in disease samples or models against controls
Resource: http://www.ncbi.nlm.nih.gov/geo/

Up-regulated or higher (324):
ACTR3, ACYP1, ADA2, ADAR, ADI1, AHR, ALDH9A1, ANKRD27, ANP32E, ANXA2, APOC1, ARL6IP1, ARL8B, ATP1B1, ATP6V1A, B2M, BASP1, BEX1, BEX3, BLVRB, BMI1, BOLA3, BTF3, BUB1B, C11ORF48,
C1orf54, C6orf62, CAP1, CARD8-AS1, CBX1, CCL3, CCL4, CCNG1, CCT3, CD52, CD5L, CDC20, CDIPT, CDKN1B, CDV3, CFAP20, CFD, CHCHD7, CKS1B, CKS2, CLEC2B, CLK2, CNRIP1, COMMD3, COPS5,
COQ8A, CPXM1, CREG1, CSF2RB, CTSG, CUTA, CXCL10, CXCL12, CXCL8, CYFIP1, CYTL1, DAD1, DAZAP1, DBI, DCAF6, DDX39B, DDX47, DLK1, DNAJC1, DNAJC8, DROSHA, DUT, ECHS1, EDF1, EEF2,
EGR1, ENOPH1, ERH, FABP5, FAM117A, FANCL, FCER1A, FTL, GABARAP, GAR1, GARS1, GCA, GCH1, GGCT, GINS1, GLYR1, GMNN, GNG5, GNL3, GOLGA8H, GPAT3, GTF2B, GTF2H2B, GTF3A, GTF3C6,
H1-0, H3P6, H4C3, HBB, HBD, HBG2, HCLS1, HDAC1, HEBP1, HLA-A, HLA-B, HLA-C, HLA-DMA, HLA-DPA1, HLA-DQA1, HLA-DQB1, HLA-DRB1, HLA-F, HMGN3, HMOX1, HNRNPR, HOXA9, HSD17B11, IARS1, ICAM3,
IER2, IFI16, IFI27, IFI44, IFI44L, IFIT2, IFITM1, IFITM2, IFITM3, IGHG2, IGLC7, IL1B, IRF2BP2, IRF8, ITM2A, JCHAIN, JTB, KIT, LAMP1, LAPTM4B, LIPA, LMO2, LOC100133583, LOC100272216, LOC100505937,
LRRC47, LYL1, LYN, MAFB, MAGED1, MAMDC2, MCM3, MELK, MFSD1, MGST1, MINPP1, MIR155HG, MIR4435-2HG, MIR663AHG, MMADHC, MORF4L2, MRFAP1, MRFAP1L1, MRPL18, MRPL3, MRPL32, MRPS21, MRPS24, MT-CO1, MT-ND2,
MT-ND3, MT-ND4, MT1E, MT1F, MT1HL1, MT1X, MT2A, MTIF2, MX1, MYB, MYC, MYH10, NAGK, NBPF14, NCOA7, NDUFA12, NDUFA8, NDUFB5, NDUFS6, NET1, NEURL1B, NFE2, NFKBIZ, NHP2, NME1-NME2,
NMI, NOL11, NOP53, NOP56, NOTCH2NLA, NPC2, NSMCE1, OAT, OAZ1, OSBPL9, P2RX5, PABPC1, PDLIM1, PGAM1, PIM1, PKD1P1, PLAC8, PLEK, PNRC2, POLR2G, POLR3GL, PPA1, PPBP, PPP1CB, PPT1,
PRAM1, PRC1, PRPS2, PSAP, PSMB4, PSMB8, PSMD14, PSMG1, PSMG2, PTDSS1, PTGER4, PTGES3, PTTG1IP, PTX3, RAB13, RAC2, RAN, RAP2B, RFLNB, RNASET2, RNF135, RPA2, RPF2, RPL11, RPL12,
RPL19, RPL27, RPL30, RPL32, RPL34, RPL36, RPL36A, RPL39, RPS11, RPS13, RPS15, RPS18, RPS19, RPS20, RPS21, RPS23, RPS24, RPS27L, RPS29, RPS4Y1, RPSA, RUMY4, S100A4, SAC3D1, SDCBP,
SDHA, SEC13, SEPHS2, SLC35A1, SLC40A1, SLIRP, SLTM, SMIM15, SMIM19, SNHG12, SNHG6, SNHG8, SNORD104, SNRPG, SNX3, SOD1, SPCS1, SRSF5, STAM, STARD7, TALDO1, TCL1A, TIPARP, TM7SF3, TMBIM4,
TMEM14C, TMSB4X, TNFSF13B, TOMM5, TOMM6, TPT1, UBE2C, UBE2E3, UHRF1, UQCRC1, UROD, VAMP7, VAMP8, VCAM1, VMP1, WASH2P, WASH3P, WASH7P, WASIR1, WDR82, YBX1, YWHAG, ZCCHC8, ZNF721

Down-regulated or lower (276):
RNASE2, PIK3AP1, RUBCNL, PAX5, SMAD7, PAN3, NDUFA5, SUMO2, IER3, RPS17, H3C10, MPO, CDCA7L, RPL36AL, GNG11, SRGN, STK17B, ISG20, LOC100510649, CLC, RILPL2, RPS3A, ATP5F1C, WDR45B, CMTM7,
TUBA1C, EIF3G, MYLK, RPL9, SHOC2, SYPL1, QARS, RPL28, GAPDH, PIK3R1, ANKRD36B, PPIP5K2, HLA-DRA, KLF4, MME, RPS14P3, RPL13, ATP5MG, MS4A3, GPX4, SLC25A5, UBA52, ARHGDIB, TSC22D3, H2AZ1,
CA1, BIRC2, RPL6, EPB41L4A-AS1, FTH1, RPL4, MYADM, DEK, RPS5, SERPINB2, RPL14, RPL8, CTSL, FTH1P5, BTG1, EIF3CL, SF3B1, TCERG1, SMIM3, TUBA4A, CCT2, CD53, RPL31, PHB2, EIF4H,
HNRNPA1, NR4A3, YPEL5, GGTA1P, HMGB1, SLC7A5, CIRBP, MAFF, SNRPB, VIM, PAG1, C1QBP, RPL7A, RAG1, KLF10, H3-3B, YBX3, RPL7, TMEM243, ID2, ODC1, XIST, SLC25A6, RPS14, SMIM24,
IMPDH2, MCEMP1, FYTTD1, POU2AF1, PPP1CA, METRNL, CHCHD2, TMSB10, RPL29, GDI2, TUBB1, RPL13AP6, SELL, HLA-DRB4, RPL24, CAT, PRG2, DDX46, CRHBP, RPS26, LDLRAD4, LAPTM5, EIF2A, ATP1B3, NT5C3A,
TRIM73, VPREB1, RPL15, APEX1, MT-CO2, ATP6V0B, RCSD1, SLC2A3, BZW1, LUZP6, HBA1, XBP1, CHST15, TUBB, RGS1, TMEM123, LTF, CA2, NACA, HBM, RPL22, GADD45B, RPL3, VPREB3, PDE4B,
EIF3E, EBF1, HINT1, RPS8, PFKFB3, CSTA, DNTT, P2RY14, MAPRE1, LOC100507328, HSPA8, CD9, NR3C1, TAF7, EIF3D, EIF4G2, COX7A2L, RGS2, EIF2S3, WASHC4, SRSF6, MOAP1, EEF1G, LOC100508591, RPL13A,
MT-CO3, CD99, VDAC3, ETF1, C16orf54, CXXC5, SSR2, RPN2, JOSD1, SYNE3, PROM1, EZH2, NCOA4, MYL12A, DEFA3, EEF1A1P9, MEF2C, SRP14, EZR, FAM13B, TCF4, RPLP0P6, EEF1B2, SPINK2, TMEM135,
MAP1LC3B, OSTC, CCT4, RPS6, ILF2, RPL18, RSL24D1, RPS4X, RAP1B, RPS2, PPIA, RANBP2, PAIP2, PPP1R16B, CD164, RPL17, BHLHE40, MIR23AHG, PRDX5, TUBA1A, ELK3, TUBA1B, GPI, NSA2, HSPA1A,
NAP1L1, NR4A2, BACH2, SCAND1, HSP90AB1, FBL, S100A8, MALAT1, DEPP1, SRSF3, SELENOF, DEFA4, PLAUR, MIF, EIF3L, TP53INP1, ADD3, AREG, LDHA, UQCRC2, NAE1, RPS3, TSPO, HSPA5, ZNF331,
NAA50, CXCR4, EEF1A1, GNA13, COXFA4, MATR3, YWHAQ, MYL6, ELANE, RABAC1, CBX3, PCNA, PJA2, RPL21, CMTM8, RPL10A, IGLL1, RELL1, RPS25, INAFM2, OXA1L, HIF1A, TOP2B, PARK7, AKAP12,
ADA
